# BRD-A19248578_L5288-1MG_MCF7_6.0_h_10.0_um

Organism: Homo sapiens
Source: Harmonizome dataset LINCS L1000 CMAP Signatures of Differentially Expressed Genes for Small Molecules
Set type: small molecule perturbation
Association: gene-small molecule associations by differential expression of gene following small molecule perturbation
Measurement: gene expression by L1000 assay

Increased expression (16):
- AFF1 (ALF transcription elongation factor 1)
- AKAP13 (A-kinase anchoring protein 13)
- BST2 (bone marrow stromal cell antigen 2)
- CD55 (CD55 molecule (Cromer blood group))
- FOXO4 (forkhead box O4)
- HECA (HECA ribonucleoprotein granule regulator)
- HMGCS1 (3-hydroxy-3-methylglutaryl-CoA synthase 1)
- LEF1 (lymphoid enhancer binding factor 1)
- MYO10 (myosin X)
- NPC1 (NPC intracellular cholesterol transporter 1)
- RAB11FIP1 (RAB11 family interacting protein 1)
- SORL1 (sortilin related receptor 1)
- TBC1D4 (TBC1 domain family member 4)
- TNFAIP3 (TNF alpha induced protein 3)
- UCP2 (uncoupling protein 2)
- WDTC1 (WD and tetratricopeptide repeats 1)

Decreased expression (6):
- ADIRF (adipogenesis regulatory factor)
- COL3A1 (collagen type III alpha 1 chain)
- CYC1 (cytochrome c1)
- EIF5 (eukaryotic translation initiation factor 5)
- MRPL15 (mitochondrial ribosomal protein L15)
- PRR7 (proline rich 7, synaptic)
